Organism: Homo sapiens
Source: Enrichr library LINCS L1000 Chem Pert
Set type: genes differentially expressed after treatment with a drug or compound
Resource: https://clue.io/

Up-regulated or higher (55):
- ACSBG1 (acyl-CoA synthetase bubblegum family member 1)
- ADA (adenosine deaminase)
- ADRA1A (adrenoceptor alpha 1A)
- ARHGAP28 (Rho GTPase activating protein 28)
- ARHGEF10 (Rho guanine nucleotide exchange factor 10)
- ATRAID (all-trans retinoic acid induced differentiation factor)
- BCLAF1 (BCL2 associated transcription factor 1)
- BIRC3 (baculoviral IAP repeat containing 3)
- BTD (biotinidase)
- BTN3A3 (butyrophilin subfamily 3 member A3)
- CAMK2B (calcium/calmodulin dependent protein kinase II beta)
- CASP1 (caspase 1)
- CCHCR1 (coiled-coil alpha-helical rod protein 1)
- CD44 (CD44 molecule (IN blood group))
- CDKN2D (cyclin dependent kinase inhibitor 2D)
- CEP57 (centrosomal protein 57)
- CHRNA4 (cholinergic receptor nicotinic alpha 4 subunit)
- CMAS (cytidine monophosphate N-acetylneuraminic acid synthetase)
- COL2A1 (collagen type II alpha 1 chain)
- CPOX (coproporphyrinogen oxidase)
- CROCCP3 (CROCC pseudogene 3)
- CRYZ (crystallin zeta)
- CTRB2 (chymotrypsinogen B2)
- DHX9 (DExH-box helicase 9)
- EI24 (EI24 autophagy associated transmembrane protein)
- IER3IP1 (immediate early response 3 interacting protein 1)
- INVS (inversin)
- ISG20 (interferon stimulated exonuclease gene 20)
- KDM6A (lysine demethylase 6A)
- KLK2 (kallikrein related peptidase 2)
- LAMB4 (laminin subunit beta 4)
- LHX1 (LIM homeobox 1)
- LINC00574 (long independently transcribed non-coding RNA 574)
- NRG1 (neuregulin 1)
- NTRK2 (neurotrophic receptor tyrosine kinase 2)
- NUP98 (nucleoporin 98 and 96 precursor)
- OPRM1 (opioid receptor mu 1)
- OXCT1 (3-oxoacid CoA-transferase 1)
- PIGB (phosphatidylinositol glycan anchor biosynthesis class B)
- PPP2R3C (protein phosphatase 2 regulatory subunit B''gamma)
- PROS1 (protein S)
- RREB1 (ras responsive element binding protein 1)
- SLC26A1 (solute carrier family 26 member 1)
- TADA3 (transcriptional adaptor 3)
- TCF3 (transcription factor 3)
- TMT1A (thiol methyltransferase 1A)
- TNNT3 (troponin T3, fast skeletal type)
- ZNF839 (zinc finger protein 839)
- ZNF84 (zinc finger protein 84)
- ZNF93 (zinc finger protein 93)
- ZNHIT1 (zinc finger HIT-type containing 1)
- ZP2 (zona pellucida glycoprotein 2)
- ZRSR2 (zinc finger CCCH-type, RNA binding motif and serine/arginine rich 2)
- ZSCAN12 (zinc finger and SCAN domain containing 12)
- ZZEF1 (zinc finger ZZ-type and EF-hand domain containing 1)

Down-regulated or lower (64):
- LAGE3 (L antigen family member 3)
- MOG (myelin oligodendrocyte glycoprotein)
- ZNF132 (zinc finger protein 132)
- KLHL27 (kelch like family member 27)
- DECR1 (2,4-dienoyl-CoA reductase 1)
- P2RY13 (purinergic receptor P2Y13)
- ALDH3B1 (aldehyde dehydrogenase 3 family member B1)
- GREM2 (gremlin 2, DAN family BMP antagonist)
- TM9SF3 (transmembrane 9 superfamily member 3)
- CES3 (carboxylesterase 3)
- FMO2 (flavin containing dimethylaniline monoxygenase 2)
- CD3G (CD3 gamma subunit of T-cell receptor complex)
- C2orf68 (chromosome 2 open reading frame 68)
- CALCRL (calcitonin receptor like receptor)
- AMD1 (adenosylmethionine decarboxylase 1)
- TMEM109 (transmembrane protein 109)
- ANK1 (ankyrin 1)
- ALDOC (aldolase, fructose-bisphosphate C)
- SATB1 (SATB homeobox 1)
- AVIL (advillin)
- DHX9 (DExH-box helicase 9)
- ACTB (actin beta)
- CCL5 (C-C motif chemokine ligand 5)
- EHMT1 (euchromatic histone lysine methyltransferase 1)
- STK17A (serine/threonine kinase 17a)
- LBR (lamin B receptor)
- ANKRD12 (ankyrin repeat domain 12)
- DNAJA2 (DnaJ heat shock protein family (Hsp40) member A2)
- COMMD4 (COMM domain containing 4)
- CDKN1A (cyclin dependent kinase inhibitor 1A)
- AUP1 (AUP1 lipid droplet regulating VLDL assembly factor)
- LSR (lipolysis stimulated lipoprotein receptor)
- EFR3B (EFR3 homolog B)
- DUSP3 (dual specificity phosphatase 3)
- GRIN1 (glutamate ionotropic receptor NMDA type subunit 1)
- LARP1 (La ribonucleoprotein 1, translational regulator)
- AKAP13 (A-kinase anchoring protein 13)
- GABBR2 (gamma-aminobutyric acid type B receptor subunit 2)
- WIPF2 (WAS/WASL interacting protein family member 2)
- DUSP7 (dual specificity phosphatase 7)
- PAFAH1B3 (platelet activating factor acetylhydrolase 1b catalytic subunit 3)
- FAM120A (family with sequence similarity 120 member A)
- CNTN2 (contactin 2)
- ATN1 (atrophin 1)
- MNAT1 (MNAT1 component of CDK activating kinase)
- TACC2 (transforming acidic coiled-coil containing protein 2)
- MTCL1 (microtubule crosslinking factor 1)
- CASKIN2 (CASK interacting protein 2)
- MYL9 (myosin light chain 9)
- KHDC4 (KH domain containing 4, pre-mRNA splicing factor)
- ADAM5 (ADAM metallopeptidase domain 5 (pseudogene))
- CD4 (CD4 molecule)
- CNOT4 (CCR4-NOT transcription complex subunit 4)
- ARHGEF7 (Rho guanine nucleotide exchange factor 7)
- ABCG1 (ATP binding cassette subfamily G member 1)
- KIF14 (kinesin family member 14)
- ATG5 (autophagy related 5)
- CTRL (chymotrypsin like)
- C2orf72 (chromosome 2 open reading frame 72)
- PGGHG (protein-glucosylgalactosylhydroxylysine glucosidase)
- PTMA (prothymosin alpha)
- TOPBP1 (DNA topoisomerase II binding protein 1)
- LRRC41 (leucine rich repeat containing 41)
- IL1A (interleukin 1 alpha)

Gene set: CPC013 MCF7 24H-BRD-K89843224-10.0
